Organism: Homo sapiens
Source: CM4AI KOLF21J CRISPRi Gene Perturbation Atlas, Harmonizome

Up-regulated genes (354):
ABCA6, ABHD15, ACP3, ACSBG1, ACSL6, ACSM1, ACTG2, ADAMTS4, ADAMTS9, ADAT3, ADGRF5, ADRA2B, AGAP6, AKR7A2, ALDH1A2, ALKAL1, ANKFY1, ANKS4B, ANXA7, ARHGAP32, ARHGEF33, ARID3A, ARSI, ARV1, ASB2,
ATAD3C, ATP5MGL, ATPAF1, AVP, B9D2, BCAN, BCL2L10, BEGAIN, BHLHE41, BLNK, BTN1A1, C16orf46, C16orf89, C19orf38, C1orf35, C1orf87, C1R, C22orf15, C4orf50, C6orf58, CAB39L, CABP7, CACNA1G, CACNG3, CAGE1,
CAPN6, CASS4, CATSPER4, CBLN1, CCDC152, CCDC74B, CCDC80, CCDC81, CCDC85A, CDC25B, CEACAM19, CER1, CFAP43, CFD, CHAF1A, CIART, CLDN9, CLEC19A, CLIP3, CNNM3, CNTN2, CNTNAP3C, COP1, COX6A2, COX7A2,
CPA4, CRYZL2P-SEC16B, CSDC2, CSMD3, CTDSPL2, CTXN1, CXCL17, CYP2A6, CYTIP, DBNDD2, DCAF17, DCAF4L1, DCHS2, DEFB134, DHRS7B, DMWD, DNAAF19, DNAH8, DNAJC17, DNAJC27, DOK1, DPF1, DR1, DUSP28, EDDM13,
ENKUR, ESYT2, EXD1, EXOSC10, FAF2, FAM3B, FBXO32, FDXACB1, FGD3, FHAD1, FHL1, FOXE3, FOXL2, FRA10AC1, FRRS1, FTH1, FXR2, FZD4, GABRQ, GALNT11, GAS1, GGN, GGT1, GNA15, GNMT,
GP1BA, GPATCH3, GPR149, GRIA2, GSTM5, H1-8, H2AC4, HBA2, HCRTR2, HDAC10, HIC1, HIVEP3, HMGCS1, HMGCS2, HPCA, HSD11B1, HSD17B13, IAPP, IGFBP3, IGSF11, IL11RA, INCA1, INHBE, IPO8, ITGAD,
JADE1, JAG2, JAKMIP3, KCNE3, KCNG2, KCNIP2, KCNIP3, KCNJ11, L3HYPDH, LCN15, LDHD, LIN7B, LINS1, LMCD1, LOC124900192, LOC124906010, LONRF2, LRRC26, LRRC72, LSM11, LTF, LXN, MACC1, MAD2L1, MESP1,
METTL27, MGAM2, MICOS10, MINAR1, MMP14, MMP15, MOSPD1, MREG, MRO, MROH6, MRPL45, MSR1, MTFMT, MYB, MYMK, NACAD, NAE1, NAT2, NBDY, NBPF1, NCSTN, NFAM1, NFATC2, NFIX, NFKB2,
NHLH1, NHS, NIBAN1, NLRC3, NMBR, NR1D1, NR5A1, NTN1, NUTM2G, NXPE1, ONECUT2, OR2AG2, OR56A1, OR6A2, OSER1, OTOF, OXT, PACSIN3, PAFAH2, PAOX, PDK2, PDLIM2, PDZD9, PEBP1, PELI3,
PFDN2, PHACTR3, PHETA2, PIGZ, PLAC8L1, PLEKHG6, PLSCR4, PLXDC1, PLXNA2, PMEPA1, PMM1, PMPCB, PNMA8C, POLA1, POLK, PPIA, PRRT2, PRSS50, PTGR3, PTPRC, PTX3, PWWP3B, RAB24, RAB37, RAB3A,
RASGEF1C, RASGRP4, RASL11A, REEP6, RELN, REM2, RERGL, RGS20, RNF112, RNFT1, RPL3, RPRML, RSPH10B, RTL5, RUMY3, RUNDC3B, RXYLT1, S100A14, SACK1A, SCNN1B, SCRG1, SDHD, SEC61A2, SEMA5A, SERPINC1,
SERPINF1, SFRP2, SFRP4, SFXN3, SLC1A4, SLC23A1, SLC25A11, SLC26A1, SLC2A5, SLC6A18, SLC9B1, SLCO2A1, SMARCD2, SMOX, SMPD3, SMYD1, SNAI1, SNX24, SPMAP2L, SPMIP2, SRF, SRRT, SST, STARD8, STX19,
SYNM, SYTL3, TAS2R10, TCEA3, TDRD7, TEDC1, TEKTIP1, TEX52, TFEB, TFF3, TGFB3, THSD8, TINAGL1, TMEM132D, TMEM74, TMPRSS11D, TMSB15C, TPH1, TRIM38, TRIM50, TRIM73, TRIT1, TRPM6, UCHL1, ULBP3,
UNC13D, UPK1B, USP16, USP27X, VILL, VMA21, VPS9D1, VSIG10L2, WDR24, WDR36, WDR7, WFDC13, WNT3A, XG, YIPF6, ZC3HAV1L, ZIC1, ZMIZ2, ZNF160, ZNF17, ZNF296, ZNF300, ZNF416, ZNF461, ZNF469,
ZNF565, ZNF613, ZNF763, ZXDB

Silenced gene: BUB1
